Organism: Homo sapiens
Source: Harmonizome dataset LINCS L1000 CMAP Chemical Perturbation Consensus Signatures
Set type: small molecule perturbation
Association: gene-small molecule associations by differential expression of gene following small molecule perturbation
Measurement: gene expression by L1000 assay

Increased expression (1):
NUP58

Decreased expression (2):
- CBR3 (carbonyl reductase 3)
- CTNND1 (catenin delta 1)

Gene list: lanatoside-c
